# Dinaciclib_NCI-H1792

Organism: Homo sapiens
Source: Harmonizome dataset Tahoe Therapeutics Tahoe 100M Perturbation Atlas
Set type: drug perturbation
Association: gene-drug perturbation associations by differential expression of gene following drug perturbation
Measurement: gene expression by RNA-seq

Dinaciclib perturbation in NCI-H1792 cell line (Tahoe Therapeutics)

Increased expression (100):
- POTEF (POTE ankyrin domain family member F)
- FTL (ferritin light chain)
- GAPDH (glyceraldehyde-3-phosphate dehydrogenase)
- MT2A (metallothionein 2A)
- HSP90AA1 (heat shock protein 90 alpha family class A member 1)
- PTMA (prothymosin alpha)
- RPS6 (ribosomal protein S6)
- YBX1 (Y-box binding protein 1)
- HSP90AB1 (heat shock protein 90 alpha family class B member 1)
- VIM (vimentin)
- TMSB10 (thymosin beta 10)
- PCBP2 (poly(rC) binding protein 2)
- HSPD1 (heat shock protein family D (Hsp60) member 1)
- RPS19 (ribosomal protein S19)
- PABPC1 (poly(A) binding protein cytoplasmic 1)
- RPLP1 (ribosomal protein lateral stalk subunit P1)
- EEF2 (eukaryotic translation elongation factor 2)
- RPL11 (ribosomal protein L11)
- HNRNPA2B1 (heterogeneous nuclear ribonucleoprotein A2/B1)
- FTH1 (ferritin heavy chain 1)
- PDIA3 (protein disulfide isomerase family A member 3)
- RPL23 (ribosomal protein L23)
- RPS12 (ribosomal protein S12)
- NPM1 (nucleophosmin 1)
- HMGA1 (high mobility group AT-hook 1)
- MYH9 (myosin heavy chain 9)
- RPL35A (ribosomal protein L35a)
- EIF4G2 (eukaryotic translation initiation factor 4 gamma 2)
- RPS17 (ribosomal protein S17)
- EGR1 (early growth response 1)
- NUCKS1 (nuclear casein kinase and cyclin dependent kinase substrate 1)
- RPS23 (ribosomal protein S23)
- RPL12 (ribosomal protein L12)
- B2M (beta-2-microglobulin)
- PKM (pyruvate kinase M1/2)
- RPS8 (ribosomal protein S8)
- CACNG2 (calcium voltage-gated channel auxiliary subunit gamma 2)
- HNRNPA1 (heterogeneous nuclear ribonucleoprotein A1)
- RPL19 (ribosomal protein L19)
- RPL31 (ribosomal protein L31)
- RPL32 (ribosomal protein L32)
- RPLP2 (ribosomal protein lateral stalk subunit P2)
- RPL36 (ribosomal protein L36)
- RPL34 (ribosomal protein L34)
- RPL37A (ribosomal protein L37a)
- RPS3 (ribosomal protein S3)
- EEF1G (eukaryotic translation elongation factor 1 gamma)
- YWHAB (tyrosine 3-monooxygenase/tryptophan 5-monooxygenase activation protein beta)
- GSTP1 (glutathione S-transferase pi 1)
- YBX3 (Y-box binding protein 3)
- EIF1 (eukaryotic translation initiation factor 1)
- SSRP1 (structure specific recognition protein 1)
- RPS13 (ribosomal protein S13)
- ITGB1 (integrin subunit beta 1)
- TPM3 (tropomyosin 3)
- ANP32E (acidic nuclear phosphoprotein 32 family member E)
- RPL5 (ribosomal protein L5)
- RPS11 (ribosomal protein S11)
- CSDE1 (cold shock domain containing E1)
- RPS29 (ribosomal protein S29)
- HDGF (heparin binding growth factor)
- COTL1 (coactosin like F-actin binding protein 1)
- RPL17-C18orf32 (RPL17-C18orf32 readthrough)
- RPS24 (ribosomal protein S24)
- RPL9 (ribosomal protein L9)
- LDHB (lactate dehydrogenase B)
- CCT6A (chaperonin containing TCP1 subunit 6A)
- RPS5 (ribosomal protein S5)
- ATP5F1A (ATP synthase F1 subunit alpha)
- RPL37 (ribosomal protein L37)
- COX4I1 (cytochrome c oxidase subunit 4I1)
- RPLP0 (ribosomal protein lateral stalk subunit P0)
- ZC3H3 (zinc finger CCCH-type containing 3)
- NOLC1 (nucleolar and coiled-body phosphoprotein 1)
- ATP5F1B (ATP synthase F1 subunit beta)
- RPL30 (ribosomal protein L30)
- FLNA (filamin A)
- NQO1 (NAD(P)H quinone dehydrogenase 1)
- PNN (pinin, desmosome associated protein)
- TEX14 (testis expressed 14, intercellular bridge forming factor)
- RPS14 (ribosomal protein S14)
- TMSB4X (thymosin beta 4 X-linked)
- RPL7 (ribosomal protein L7)
- RPS4X (ribosomal protein S4 X-linked)
- RACK1 (receptor for activated C kinase 1)
- PFN1 (profilin 1)
- RPL7A (ribosomal protein L7a)
- CALM1 (calmodulin 1)
- PRDX1 (peroxiredoxin 1)
- RAD18 (RAD18 E3 ubiquitin protein ligase)
- UQCRB (ubiquinol-cytochrome c reductase binding protein)
- RPL28 (ribosomal protein L28)
- FOSL1 (FOS like 1, AP-1 transcription factor subunit)
- RPL35 (ribosomal protein L35)
- PRKDC (protein kinase, DNA-activated, catalytic subunit)
- DNAJC5 (DnaJ heat shock protein family (Hsp40) member C5)
- ACTR2 (actin related protein 2)
- TXNRD1 (thioredoxin reductase 1)
- SLC7A11 (solute carrier family 7 member 11)
- SERF2 (small EDRK-rich factor 2)

Decreased expression (100):
PDE4D, FNDC3B, GRB10, TRIO, CD55, SDK1, USP34, NAMPT, EFNA5, ITPR1, CAMK1D, AGAP1, LOX, GPC6, CDH13, AKAP12, SIPA1L1, HMGA2, PSD3, DPYD, ABCA1, NHS, FAM20C, FN1, PITPNC1,
RBMS3, IGFBP3, PRELID2, KDM2A, NRG1, EXT1, SOD2, RICTOR, OSMR, RAD51B, ATXN1, MAGI2, AKAP13, RAI14, TAS2R14, ETV6, RBM39, CD44, MEF2A, PTPN12, CXCL8, PTGS2, APBB2, ZEB2, DOCK5,
KYNU, SRGAP1, UBR5, RAB1A, DSCAM, NEDD4L, KMT2C, JMJD1C, TFPI, ARHGAP5, GBE1, PARD3, HSPA5, TANC2, EHBP1, GPRC5A, CSGALNACT1, LHFPL2, NPAS2, LRRFIP1, RERE, SMAD3, NAV2, DLG1, GLCCI1,
MSRB3, MAML3, FAM13A, DST, EGFR, SLC5A3, IMMP2L, ZMYND8, NCOA7, ELL2, LRMDA, ANTXR2, ITGA2, NF1, RAP1B, HERC4, EXOC4, ZBTB20, NRP1, OXR1, KCNMA1, SIK3, RUNX2, TPST1, IGF1R
